CPC017 A549 6H-lylamine hydrochloride-10.0
Homo sapiens, Enrichr library LINCS L1000 Chem Pert

Set type: genes differentially expressed after treatment with a drug or compound
Resource: https://clue.io/

Up-regulated or higher (68):
TRAM2, ZSCAN16, TIMELESS, ALG6, AJAP1, ALDOA, BABAM1, DNTTIP2, ARHGAP12, COL1A1, CBFA2T2, CENPQ, BCAN, NAXD, PVR, GRID2, ARL6IP4, C5, KLF3-AS1, NOTCH1, ABL1, CIZ1, CYP2E1, PTK2B, ANKRD36BP2,
ABCC8, CFAP45, FASTKD1, STX1A, CHRDL1, MSH6, MNAT1, CDK4, DUSP7, BRCA1, FBXO24, SGF29, AAK1, ZRSR2, ARHGAP28, CA12, CASQ2, CLTA, MAP7D3, DTL, MIR9-1HG, DLGAP1, CLPX, CTBP2, CCDC144A,
C2orf72, ALDH9A1, ZYX, AFM, ZZEF1, AICDA, CLEC1B, CLCN7, GNB5, ADCY9, LMX1B, TWF2, KRTAP2-4, LSM14A, EIF4B, ASMT, CEP72, CDC14A

Down-regulated or lower (34):
DPT, ERG, CBL, ITCH, ELOVL6, IL27RA, CNOT4, PMEPA1, AURKA, SPICE1, CHPF2, TOP2A, TRPM3, CACNB2, MLN, AFF1, EML3, XBP1, EID1, HTR5A, CALM1, ZNF821, TIMM9, HLA-DRA, CDK10,
RBCK1, C6orf62, SH3BP5, ASIC2, LDB3, PRKCI, ZNF83, ACSBG1, ASMTL
